KDM1A
Homo sapiens, CM4AI KOLF21J CRISPRi Gene Perturbation Atlas, Harmonizome

Up-regulated genes (430):
SMIM24, NRXN1, EPHA3, MPP3, HOMER1, HTR1F, ADGRL3, TP53I11, NPFF, C2orf78, NT5DC4, TUBA1A, RBP7, LCP2, NIM1K, MUC1, CXCL11, MGARP, B2M, PGM3, MROH7, ZYG11A, GGTA1, TMEM54, RAB11A,
TSSK6, HERC5, ENKUR, SRL, FUT6, UCHL3, STK17B, SPATA31F3, AASS, DOC2B, MOG, CTXND1, MGAT4C, CRX, NPSR1, AMIGO3, PLOD2, SPX, VIM, KLHL4, RNASE6, L3MBTL4, SIRPB2, GDF6, BTNL8,
CHRM1, UBA7, SAMD5, ERICH6B, ZNF98, SPI1, ODAD2, SPRYD7, IRX1, GGN, CDIN1, OASL, ZFYVE26, SYK, GALNT1, NOVA1, TMEM132D, SLC17A6, TRIM66, WWC2, PCDHGA7, AQP5, NLRP3, HRG, RRAS2,
PRICKLE1, EREG, ZSCAN20, GYG1, ETV1, AMN1, RPS6KA6, TRPA1, CARD18, CA5A, GC, CLU, THEM5, DGKI, MACC1, EPHA7, LURAP1L, RPA4, CHAC2, FLI1, DNAJB11, C11orf97, POU6F2, ARX, MROH5,
CCDC170, KCNB2, RALYL, C11orf42, ASPM, ALOX15, RCN2, PDE8A, CTSO, GRID1, MSH4, CILK1, MAPK3, LTF, FAM131C, LRRK2, ARHGAP15, C10orf67, SEMA4F, MARCHF11, KASH5, SMC1B, ADD3, CCSER1, SUSD3,
OPTC, NAA11, PKN1, FNDC11, RGS6, SNAI2, KLF5, ACTR1A, KCNV1, DCLK1, TMEM213, UTS2R, CPNE4, LDB3, SLC44A1, CNN1, PTGS1, JAML, OOSP3, TCF23, AKAP7, EPCIP, KCTD3, SOWAHA, IL26,
ACADL, PCDH11X, LMOD2, ANKRD7, CFI, MAEL, MZB1, TMSB4X, NEK7, HEY2, PNMA8B, NPW, SYT5, IZUMO3, TENM2, OTUD6A, SGCG, TMEM119, POU2F3, ERBB4, KIF25, SLC5A7, SULF1, FANCL, PTPRH,
ASB12, PIRT, LINGO3, PRB3, LRRC61, NAV3, APOBEC3B, SEMA3A, C2CD4D, HS2ST1, AMDHD1, PHACTR2, RNF227, DUSP8, GREM1, MUC13, SLC7A7, NXPH4, DCT, TBC1D3I, CFAP99, ICAM4, GABRA4, CGB1, HNRNPH2,
SEC31A, MAL, TESPA1, SPMIP11, SLCO1C1, FEZ1, KIAA0825, TBC1D30, BCAS3, IGFBP7, NR4A3, LEFTY1, RGS5, TNFSF15, RHEB, ADAMTS6, RNF224, APELA, HTR2C, DDX4, PAPPA2, TEX14, RNF222, APOB, GPM6A,
DPM3, TFF2, FAM13C, GRIK2, OR11A1, GPR4, PCED1A, ALB, HEATR9, C11orf16, LAMA2, CPVL, FCER2, PNPLA1, VSTM1, IHO1, CBFB, LIF, LGI4, ERO1A, KRT15, PRKCSH, C17orf107, HGD, CASQ2,
EPB41L5, SH3PXD2B, SCRT2, TKTL1, CYP2E1, MICALL2, TIGD6, HDAC11, NCOA7, TNFAIP6, IL22RA1, COLEC10, IL1RAPL1, CNBD1, SLC25A24, CACNA2D3, AADACL3, PTGER1, CXCL2, XKRX, CADM2, PIK3C2G, DHRS7C, EFHD1, STRIT1,
NLGN1, PCDH20, STMND1, BDH2, CDH6, PDE3A, EYA1, PTPN20, H2BC3, MEF2A, CDCP2, AGMO, EPHA6, FAAH2, PTPRC, EPHA10, ARHGEF28, CRTAP, WDR87, SYPL2, SELENOW, SAMD12, CD200R1, HCRTR2, CARD10,
SNCAIP, LOC114841035, PTGIR, LCN15, CALM1, ZNF804A, PCDH9, C17orf114, KCND2, PTN, MAP2, ABHD1, LCA5, S100A10, SP140, SSUH2, OPRL1, ADAM2, CLVS1, SCN1A, ANO3, HLA-G, BOLL, KLHDC1, EMP1,
IQGAP1, TLL1, RAI2, ZNF106, PCDHGB4, STMN2, PSTPIP1, CHRNA1, GCNT2, SLC7A2, IL11, ZNF483, PRTN3, ACE2, SLC36A4, ANKRD29, CTNNA2, MR1, NYX, PON1, TMEM17, S100Z, PCDHB1, OLIG3, ELAPOR2,
PTPRD, NTF4, PCDH10, EDIL3, SCPPPQ1, MEIKIN, GPR20, TRHDE, IL1RAPL2, NANOS3, DOCK3, SYT1, ATOH7, PLCB1, SC5D, VSTM2L, COL14A1, TACSTD2, TENM1, TAF1D, EFR3A, CTXN2, DIAPH2, ALDH3B1, PRELP,
ASCL5, MAML2, CNMD, MUC16, OSBPL2, GNGT1, THSD7A, NPFFR2, RBMS3, CNTNAP4, NAB1, YAF2, CPLX4, PRSS22, PWWP3B, ZFP57, WFDC1, FPR2, USP28, DCAF4L1, SNCG, FA2H, MTX3, LOXHD1, SLC17A8,
TTBK1, CYP2A6, FSHR, BLVRA, HERC1, NRG3, SRGN, FMO2, SPRR2F, SARS2, PPM1N, CPHXL, CDH11, CCDC144A, RFTN2, HLTF, LAMB3, CLEC19A, AKR1D1, CSTL1, TEX19, ALG1L2, CAV1, MAGI2, UBL3,
CHST9, DLK1, KLRF1, VPREB3, SPP1
